# Withaferin-A

Organism: Homo sapiens
Source: Enrichr library LINCS L1000 Chem Pert Consensus Sigs
Set type: genes differentially expressed after treatment with a drug or compound
Resource: https://maayanlab.cloud/sigcom-lincs/#/Download

Up-regulated or higher (244):
ABHD4 ADM ADRM1 AHSA1 AIM2 AKR1B10 AKR1C1 AKR1C2 ANP32B ANXA1 ARC ARL4A ASNS ASS1 ATF3 ATF4 ATG101 BAG3 BIN1 BMP7 BRD2 BRD4 BYSL CACYBP CALML5
CAPN2 CBS CBX4 CCN1 CCND3 CDC25A CDKN1A CEBPB CEBPG CHAC1 CHORDC1 CHST11 CKS2 CLTB CNOT3 COL2A1 COL6A1 COL6A2 COL9A3 COTL1 CRABP1 CRYAB CSRP1 CSRP2 CTH
CTSZ CXCL8 DDIT3 DDIT4 DLX2 DNAJA1 DNAJB1 DNAJB2 DNAJB4 DNAJC2 DUSP1 DUSP2 DUSP3 DUSP5 DUSP8 DYNC1LI2 EDN3 EEIG1 EFHD2 EGR1 EGR3 EIF5 EPHA2 FABP7 FGF2
FGL2 FHL2 FKBP11 FOS FOSB FOSL1 FOXD1 FOXF2 FTH1 GABPB1 GADD45A GADD45B GAL GATAD2A GCLM GEM GLA GLRX2 GPRC5A HBEGF HERPUD1 HLA-DQA1 HMGA1 HMOX1 HOMER3
HRAS HSP90AA1 HSP90AB1 HSPA1A HSPA2 HSPA5 HSPA6 HSPA8 HSPB1 HSPB8 HSPD1 HSPE1 HSPH1 HTATIP2 ID1 ID2 IER2 IER5 IFRD1 IL10RA IL11 IL6 ISG20 JMJD6 JUN
JUNB JUND KCMF1 KCTD5 KHSRP KLF2 KLF4 KLHL21 KLK10 KRT14 KRT23 LHFPL2 LIF LMO4 LYPD3 MAFF MAFG MCL1 MCM5 MCOLN1 MGLL MLLT11 MMP3 MRPL18 MSX1
MT1F MT1M MT1X NR4A1 NR4A2 NXF1 ODC1 P2RX5 P3H2 PARP2 PDGFA PEA15 PELI1 PERP PFKFB3 PHLDA1 PHLDA2 PLAAT3 PLAUR PLK2 PMAIP1 PMP22 PNP POU2AF1 PPDPF
PPIF PPP1R15A PROM1 PSMD11 PWWP3A RGS16 RGS2 RGS3 RHOB RND3 RSRC2 S100A10 S100P SCGB1D2 SCGB2A2 SERPINB5 SERPING1 SERPINH1 SF3A2 SF3B4 SFN SIK1 SIX2 SLC20A1 SLC2A3
SLC3A2 SLC7A11 SLC7A5 SLCO4A1 SMAGP SNRNP70 SNX11 SPATS2L SPHK1 SPRR3 SPRY2 SPRY4 SQSTM1 SRSF7 STC1 STIP1 TCP1 TEX10 TGFA TGFBI TMEM158 TNFRSF12A TPBG TRAF4 TRIB3
TRIM29 TSC22D2 TSPYL2 TUBA4A TUBB2A TUBB3 TUFT1 TXN TXNL4B TYMP U2AF1 UBE2S UFD1 UPP1 VPS37B WBP2 WNT5B ZFP36 ZNF331

Down-regulated or lower (243):
ABAT ABCD3 ACKR3 ACP6 ACSF2 ACTA2 ADAM10 ADD3 ADO AGL AGT AHR AKAP11 ALCAM ALOX5 ANOS1 ANXA3 AREG ARHGAP29 ARHGDIB ARHGEF3 ARL3 ARL6IP5 ARMCX1 ARMCX2
ASB13 ASCL1 ATF1 ATRAID B4GAT1 BNIP3L BST2 BTBD3 CA12 CALD1 CAPZA2 CCL20 CCNG1 CCNG2 CD46 CFB CHSY1 CLDND1 CLINT1 CMTM6 CNIH1 COG2 COG7 COL4A5 COMMD8
CPD CPNE3 CPOX CPS1 CRIP1 CSTA CXADR CYFIP2 DAPK1 DCAF10 DCK DCPH1 DDHD2 DDX60 DGLUCY DHX40 DLD DMAC2L DMXL1 DMXL2 DNAJC12 DPP8 DPY19L4 DSG2 DYNLT3
EDNRA EHF EIF2S3 ENPP4 ERAP2 ERBB3 ERLIN2 ESR1 ETNK1 F2R F5 FBN2 FGFR3 FLRT3 FZD6 G3BP2 GJA1 GNPTAB GOLGA7 GPX1 GSTM3 GTF2H5 HMGN4 HNMT HNRNPH2
HSD17B11 IARS2 IFI44L IFIT1 IFITM1 IGFBP2 IL33 IMPACT ITGAV JAG1 KCTD3 KLHL9 LAMB1 LAMC1 LAMP2 LANCL1 LEPR LGALS3BP LIPA LRBA LRIG1 LRRC17 LTA4H LTBP1 LXN
LYPLA1 MAD2L1 MAGED1 MAGED2 MARCKS MGP MMD MME MOAP1 MRTFB MSMB MYB MYH10 NAT1 NDUFA3 NDUFA5 NDUFA7 NEFH NIPSNAP2 NNT NOX4 NPIPB3 NPY NPY1R NRIP1
NUBPL OLFM1 OLFM4 ORMDL2 OSBPL8 PAN2 PCP4 PCYOX1 PCYOX1L PDGFC PEG10 PLN PLS1 PLSCR4 PNMA8A PON2 PPP3CA PRCP PRDX2 PRDX3 PSD3 PSMD10 PSME1 PTGIS PYCARD
RALGAPA1 RCN2 RDH14 RHOBTB1 RPRD1A RPS27L SCARB2 SCNN1A SCP2 SEC23A SELENOP SEMA6A SERPINA5 SH3BGRL SLC35E2B SLC35E3 SLC39A6 SLC44A4 SMARCA1 SORD SORL1 SOX4 SPARC SPG11 SPON1
SPTSSA STEAP1 STON1 SYT1 TACSTD2 TARBP1 TASOR TBC1D9 TCF12 TCIM TGFBR2 THBS1 TIMM9 TM2D1 TM7SF3 TMED7 TMEM106B TMEM135 TMEM168 TMEM230 TMEM50B TMT1A TMX4 TNFSF10 TNS3
TOP2A TRIM22 TRPC1 TSPAN31 TSPAN6 TSPYL4 UFL1 UNC13B USO1 VPS13C WASHC4 WFDC2 ZKSCAN1 ZMAT3 ZNF185 ZNF226 ZNF277 ZNF652
